# ZNF546

Organism: Homo sapiens
Source: CM4AI KOLF21J CRISPRi Gene Perturbation Atlas, Harmonizome

Up-regulated genes (227):
TRPC5OS, RPL39L, KIFAP3, CCDC177, IMPG1, DGKB, HSF1, SPEM2, KCNF1, CYBB, EEPD1, FNDC1, ARID1B, RAB44, SLC45A2, IRGM, SHE, PGR, ARL13A, ERN2, F2RL2, PRAP1, PNPLA6, ATG4A, PCBP3,
FOXD1, NR5A1, SP140, RSAD2, NDUFB8, GAD2, C11orf87, PTGFR, IGFL2, ANKRD20A1, TMEM71, MAPK13, SCNN1G, STARD13, MYO15A, KCNU1, GALNT15, F2, CD320, YKT6, FES, ART1, SGK3, MS4A7, TPBG,
UBXN10, ESF1, TCF25, MUC13, NOS2, BCAR3, CFAP184, RAI2, CYP1A2, PLCH2, GPR62, ZNF534, SNRNP48, TCN2, BCL6, SHISA7, TBX5, C10orf62, SYT12, OR6B1, TBX18, PATE3, ZBED4, OXNAD1, KRTAP5-11,
CHD6, GREM1, ELAPOR2, PPP1R14D, CACNA1S, NT5DC4, MPIG6B, ASB15, TTC27, SSTR1, HABP2, DDC, OR51B2, UCN, ETV1, STMND1, DRC7, CELF6, PCDHA13, CFI, ZNF467, ZNF441, FGF12, TRPM8, LAIR1,
EHF, CCR3, FAT3, NPHS2, CFP, ELAVL4, MEI4, PABIR1, CH25H, ASCL5, SLC26A1, DGAT2L6, SPMIP10, CYP26B1, TMEM272, HOXD1, ZC3H11C, MED8, TEX13B, CIB4, PRKACA, RBBP9, SSX3, FRK, CCER2,
SLC15A5, NPY2R, AJM1, FUT6, COL8A1, MIXL1, TPSD1, CAPN9, DSG1, HSD3B7, C1orf141, C20orf144, PARD3, TAS2R13, CMTM5, TAS2R1, SLC11A2, FSHR, ZFAND2B, WNK4, PPP3R2, LRRC71, PLA2G2A, RAMAC, BAHCC1,
AFG2A, NEDD4L, ADRB3, VWA3B, KCNH3, MMP12, OR4N2, OCSTAMP, ZPLD1, GRXCR2, FADS1, SLC9A3, IL9R, ABHD11, SERPINB11, SHISA8, TMA7B, KLC3, ATF7IP, FAM161B, LRRC8C, DSG3, LORICRIN, SP100, LRRTM3,
TEX15, SH3TC1, RSPH10B2, FGB, STRIP2, GALR3, LRRC8B, MAB21L1, PLG, SLC12A3, ANGPTL2, SLC15A2, CLCNKB, KCNA2, BTBD16, RHOJ, IL21R, CEACAM8, GLIPR1L2, FOXA3, SSBP3, ANKRD34A, UBQLNL, PTGDR2, BUB1,
CFAP61, WDR13, TNFRSF9, HTR6, CHRNA10, TYMP, GOLGA6L4, NWD2, TUBB8, FCGR2A, IFI27L2, FOXG1, IFITM10, CLEC7A, NDC1, TCERG1L, SRCIN1, EPCIP, PCDHGB3, RGPD3, IDI2, PNMA6F, EXOC1L, C13orf46, SSTR3,
TMEM225B, CFAP157
